Organism: Homo sapiens
Source: Enrichr library LINCS L1000 Chem Pert
Set type: genes differentially expressed after treatment with a drug or compound
Resource: https://clue.io/

Up-regulated or higher (76):
- ADIPOQ (adiponectin, C1Q and collagen domain containing)
- ADM (adrenomedullin)
- AHNAK2 (AHNAK nucleoprotein 2)
- AMOTL2 (angiomotin like 2)
- ANXA1 (annexin A1)
- APOLD1 (apolipoprotein L domain containing 1)
- AREG (amphiregulin)
- ATF3 (activating transcription factor 3)
- BHLHE40 (basic helix-loop-helix family member e40)
- BTG2 (BTG anti-proliferation factor 2)
- CCN1 (cellular communication network factor 1)
- CCN2 (cellular communication network factor 2)
- CD24 (CD24 molecule)
- CD34 (CD34 molecule)
- CXCL8 (C-X-C motif chemokine ligand 8)
- CYTH1 (cytohesin 1)
- DLC1 (DLC1 Rho GTPase activating protein)
- DSP (desmoplakin)
- DUSP1 (dual specificity phosphatase 1)
- DUSP5 (dual specificity phosphatase 5)
- EFEMP1 (EGF-like fibulin extracellular matrix protein 1)
- EGR1 (early growth response 1)
- F13A1 (coagulation factor XIII A chain)
- FABP4 (fatty acid binding protein 4)
- FOSB (FosB proto-oncogene, AP-1 transcription factor subunit)
- FOSL1 (FOS like 1, AP-1 transcription factor subunit)
- GADD45A (growth arrest and DNA damage inducible alpha)
- GADD45B (growth arrest and DNA damage inducible beta)
- GAL (galanin and GMAP prepropeptide)
- GRB10 (growth factor receptor bound protein 10)
- H2BC12 (H2B clustered histone 12)
- HBEGF (heparin binding EGF like growth factor)
- HES1 (hes family bHLH transcription factor 1)
- ID4 (inhibitor of DNA binding 4)
- IER3 (immediate early response 3)
- IL1B (interleukin 1 beta)
- INHBB (inhibin subunit beta B)
- ISG20 (interferon stimulated exonuclease gene 20)
- JUN (Jun proto-oncogene, AP-1 transcription factor subunit)
- KDM5A (lysine demethylase 5A)
- KLF2 (KLF transcription factor 2)
- KLF6 (KLF transcription factor 6)
- LPL (lipoprotein lipase)
- MAFF (MAF bZIP transcription factor F)
- MCL1 (MCL1 apoptosis regulator, BCL2 family member)
- MDK (midkine)
- MT1E (metallothionein 1E)
- NCAM1 (neural cell adhesion molecule 1)
- NIBAN1 (niban apoptosis regulator 1)
- NR3C1 (nuclear receptor subfamily 3 group C member 1)
- NRIP1 (nuclear receptor interacting protein 1)
- PLAU (plasminogen activator, urokinase)
- PLS3 (plastin 3)
- PMAIP1 (phorbol-12-myristate-13-acetate-induced protein 1)
- PTGS2 (prostaglandin-endoperoxide synthase 2)
- QKI (QKI, KH domain containing RNA binding)
- RGCC (regulator of cell cycle)
- RHOB (ras homolog family member B)
- S100A7 (S100 calcium binding protein A7)
- SOX4 (SRY-box transcription factor 4)
- SPRR1A (small proline rich protein 1A)
- STC1 (stanniocalcin 1)
- TES (testin LIM domain protein)
- TFPI2 (tissue factor pathway inhibitor 2)
- THBD (thrombomodulin)
- THBS1 (thrombospondin 1)
- TIPARP (TCDD inducible poly(ADP-ribose) polymerase)
- TLE1 (TLE family member 1, transcriptional corepressor)
- TRIO (trio Rho guanine nucleotide exchange factor)
- TSC22D3 (TSC22 domain family member 3)
- TUBB2A (tubulin beta 2A class IIa)
- TUFT1 (tuftelin 1)
- UPP1 (uridine phosphorylase 1)
- WEE1 (WEE1 G2 checkpoint kinase)
- ZFP36 (ZFP36 zinc finger CCCH-type)
- ZFPM2 (zinc finger protein, FOG family member 2)

Down-regulated or lower (48):
- ABCC4 (ATP binding cassette subfamily C member 4 (PEL blood group))
- HSPA1A (heat shock protein family A (Hsp70) member 1A)
- DDX3Y (DEAD-box helicase 3 Y-linked)
- CEACAM1 (CEA cell adhesion molecule 1)
- FAS (Fas cell surface death receptor)
- CSTA (cystatin A)
- FABP6 (fatty acid binding protein 6)
- SERPINA1 (serpin family A member 1)
- SERPINE2 (serpin family E member 2)
- RPP38 (ribonuclease P/MRP subunit p38)
- SIRPA (signal regulatory protein alpha)
- IVNS1ABP (influenza virus NS1A binding protein)
- SEL1L3 (SEL1L family member 3)
- IGL (immunoglobulin lambda locus)
- PLBD1 (phospholipase B domain containing 1)
- MMP9 (matrix metallopeptidase 9)
- LTF (lactotransferrin)
- GALNT7 (polypeptide N-acetylgalactosaminyltransferase 7)
- RARRES1 (retinoic acid receptor responder 1)
- UBE3C (ubiquitin protein ligase E3C)
- OXTR (oxytocin receptor)
- KIF5B (kinesin family member 5B)
- S100A12 (S100 calcium binding protein A12)
- SPP1 (secreted phosphoprotein 1)
- ACP5 (acid phosphatase 5, tartrate resistant)
- FUCA1 (alpha-L-fucosidase 1)
- KCNMA1 (potassium calcium-activated channel subfamily M alpha 1)
- GALNT12 (polypeptide N-acetylgalactosaminyltransferase 12)
- SLC26A2 (solute carrier family 26 member 2)
- MKRN1 (makorin ring finger protein 1)
- FGFR3 (fibroblast growth factor receptor 3)
- ALOX5 (arachidonate 5-lipoxygenase)
- VCAM1 (vascular cell adhesion molecule 1)
- C2CD2 (C2 calcium dependent domain containing 2)
- LMO4 (LIM domain only 4)
- BCL2A1 (BCL2 related protein A1)
- DNAJA3 (DnaJ heat shock protein family (Hsp40) member A3)
- OLFM4 (olfactomedin 4)
- SERINC5 (serine incorporator 5)
- TNC (tenascin C)
- SLC3A1 (solute carrier family 3 member 1)
- FXYD3 (FXYD domain containing ion transport regulator 3)
- MUC4 (mucin 4, cell surface associated)
- DENND2D (DENN domain containing 2D)
- MEGF9 (multiple EGF like domains 9)
- NR2F2 (nuclear receptor subfamily 2 group F member 2)
- EIF1AY (eukaryotic translation initiation factor 1A Y-linked)
- MSMB (microseminoprotein beta)

Gene list: LJP006 MCF10A 3H-QL-XII-47-3.33
